Organism: Homo sapiens
Source: Harmonizome dataset Carcinogenome Chemical Perturbation Carcinogenicity Signatures
Set type: small molecule perturbation
Association: gene-small molecule perturbation associations by differential expression of gene following small molecule perturbation
Measurement: gene expression by L1000 assay

Increased expression (28):
CYCS, P4HTM, PNKP, INPP4B, ATP11B, MAP7, HDGFL3, IKZF1, RRAGA, LYN, NOSIP, PLSCR3, CDPF1, BPHL, GATA2, DIPK1A, TCFL5, LCN2, GPER1, CXCL2, KDM5A, NUDT9, AGAP1, TGFBR2, NID2,
ELP5, DDX42, NECAB3

Decreased expression (27):
- IARS2 (isoleucyl-tRNA synthetase 2, mitochondrial)
- FASTKD5 (FASTK mitochondrial RNA regulator 5)
- IDH1 (isocitrate dehydrogenase (NADP(+)) 1)
- DNM1L (dynamin 1L)
- NT5DC2 (5'-nucleotidase domain containing 2)
- TRIB3 (tribbles pseudokinase 3)
- CDC20 (cell division cycle 20)
- ARID5B (AT-rich interaction domain 5B)
- GADD45A (growth arrest and DNA damage inducible alpha)
- LDHD (lactate dehydrogenase D)
- CDC25B (cell division cycle 25B)
- CCNB2 (cyclin B2)
- SERPINE1 (serpin family E member 1)
- EIF5 (eukaryotic translation initiation factor 5)
- GGNBP2 (gametogenetin binding protein 2)
- DERA (deoxyribose-phosphate aldolase)
- REEP5 (receptor accessory protein 5)
- CTNNA2 (catenin alpha 2)
- FOS (Fos proto-oncogene, AP-1 transcription factor subunit)
- SYNGAP1 (synaptic Ras GTPase activating protein 1)
- RCOR3 (REST corepressor 3)
- SLC6A16 (solute carrier family 6 member 16)
- ZNF586 (zinc finger protein 586)
- NDRG4 (NDRG family member 4)
- TXNDC9 (thioredoxin domain containing 9)
- EPB42 (erythrocyte membrane protein band 4.2)
- DCK (deoxycytidine kinase)

Set: CRCGN014_HEPG2_24H:I09
1-benzyl 2-butyl phthalate 21.13 um perturbation at 24 h in HEPG2 (Carcinogenome)
